# GSE213588 8 V 4 TRAMETINIB HUMAN

Organism: Homo sapiens
Source: Enrichr library RummaGEO DrugPerturbations 2025
Set type: genes differentially expressed after treatment with a drug or compound
Resource: https://rummageo.com/

Up-regulated or higher (1371):
AAR2, ABCA13, ABCA2, ABCA3, ABCB1, ABCC2, ABCC3, ABCF2, ABHD16A, ABHD4, ABLIM3, ABRAXAS1, ACAD10, ACOD1, ACOX2, ACP6, ACSS1, ACTR1B, ACTR3B, ADAM19, ADAMTS15, ADAMTS16, ADAMTS2, ADAMTSL4, ADAP1,
ADARB1, ADGRL1, ADRA1B, ADSL, AEBP1, AEBP2, AFAP1, AFDN, AFG2B, AGAP3, AGO2, AGPAT3, AGPAT5, AGRN, AHCY, AIF1L, AIM2, AKAP17A, AKAP9, ALDH1A3, ALDH1L2, ALDH3A2, ALDH3B1, ALDH5A1, ALG3,
AMER1, AMIGO2, AMMECR1, AMOTL1, AMOTL2, AMPD2, ANAPC16, ANK1, ANK3, ANKH, ANKLE1, ANKRD13B, ANKRD52, ANKRD7, ANKS3, ANKS6, ANP32B, AP3S2, APOBEC3G, APOL6, ARF5, ARFRP1, ARHGAP22, ARHGAP26, ARHGAP29,
ARHGEF19, ARHGEF25, ARHGEF4, ARHGEF40, ARL10, ARL2, ARRDC2, ARSD, ARSI, ARSJ, ART3, ASB13, ASIC1, ASPH, ASPHD1, ASXL1, ATF4, ATM, ATN1, ATP1B1, ATXN1, ATXN7L2, AXL, AZGP1, AZIN2,
B3GAT3, B3GNT5, B4GALNT3, B4GALNT4, B4GALT1, B4GALT2, B9D1, BACE1, BACH2, BAG1, BAG2, BBS1, BCAM, BCAT1, BCKDHA, BCL7B, BCL9L, BCR, BEND6, BFSP1, BICD1, BICRAL, BIN1, BIN3, BIRC2,
BLMH, BMAL2, BMERB1, BMF, BMP1, BORCS5, BPHL, BRD2, BRD4, BRIP1, BRPF3, BTAF1, BTN3A1, BTN3A2, BTN3A3, C12orf57, C15orf40, C22orf23, C2orf68, C8orf33, CACNA2D4, CACNB1, CADPS, CALCOCO1, CALD1,
CALHM2, CAMK2G, CAMK2N1, CAMKK1, CAMTA1, CAPRIN2, CARD10, CARS1, CATSPER1, CAV1, CAV2, CBX5, CBX6, CBX7, CCDC142, CCDC74A, CCDC77, CCDC9B, CCN2, CCNB1IP1, CCNT1, CCPG1, CD151, CD163L1, CD74,
CD96, CDC25B, CDC42EP1, CDC42EP3, CDC42EP4, CDC42EP5, CDCA3, CDH15, CDH2, CDK14, CDK18, CDK6, CDKL1, CDKN1B, CDKN2AIP, CELSR3, CEMIP, CEMIP2, CENPM, CENPV, CEP164, CFAP263, CFAP418, CFH, CGREF1,
CHD4, CHLSN, CHRAC1, CHST1, CHST12, CHST3, CHST7, CIBAR1, CIDEB, CIITA, CKB, CLCF1, CLCN2, CLDN15, CLIP3, CLIP4, CLMP, CLU, CMTM3, CMTM7, CMTM8, CNNM3, CNPY3, CNTNAP1, CNTNAP3,
COA1, COL11A2, COL12A1, COL16A1, COL18A1, COL5A1, COL6A1, COL8A1, COL9A3, COLEC12, COLGALT1, COMT, COPS6, COPS7A, COPZ2, COQ8A, CORIN, COX19, CPNE1, CPSF1, CRCP, CREB5, CREBL2, CREBZF, CRISPLD2,
CRYBG1, CSF1, CSGALNACT1, CSNK1E, CSNK2A2, CSPG4, CSRNP1, CSRP2, CSTPP1, CTDSP2, CTHRC1, CTNNAL1, CTNNBIP1, CTSC, CUBN, CUEDC1, CUEDC2, CXXC5, CYB561, CYB5R2, CYGB, CYP27C1, CYP4V2, DAGLA, DBNDD1,
DCAF1, DCAF10, DCAF12, DCAKD, DCBLD1, DCPS, DCTD, DCUN1D5, DDIT4, DDR1, DDR2, DDX10, DDX11, DDX47, DDX6, DEAF1, DENND11, DENND3, DEPTOR, DESI2, DET1, DFFA, DGAT2, DGKA, DGKD,
DGUOK, DHRS13, DHRS3, DIP2A, DIRAS1, DIS3, DIXDC1, DKC1, DKK3, DLGAP3, DLGAP4, DLX1, DLX2, DLX5, DLX6, DNAH9, DNAJC22, DNHD1, DNM1, DNM1L, DNPEP, DNPH1, DNTTIP1, DNTTIP2, DOK7,
DPAGT1, DPH2, DPY19L2, DPY19L4, DPYSL2, DRD2, DSPP, DST, DTX3, DUSP12, DUSP16, DXO, DYNLT2B, E2F1, E2F7, EBF4, EBPL, ECE1, EEF1AKMT1, EEF1AKMT4, EFNA1, EFNB2, EGFR, EHMT2, EI24,
EIF3B, EIF3C, EIF3E, EIF4A2, EIF4B, ELP5, ELP6, EMG1, EMILIN1, EML2, ENC1, ENTPD6, ENTREP3, EPDR1, EPHA2, EPHB3, EPHB4, EPHX2, EPOP, EPS8, EPS8L2, ERBB2, ERBB3, ERCC6L2, ERGIC2,
ERMAP, ERRFI1, ERVMER34-1, ESPN, ETFB, ETNK1, ETV4, ETV6, EVA1A, EWSR1, EXOSC3, F2R, F8, FADS2, FAHD2B, FAM149B1, FAM216A, FAM234A, FAM24B, FAM3C, FAM43B, FBL, FBLN7, FBN1, FBXL3,
FBXO17, FBXO41, FBXW4, FERMT3, FGD4, FGF1, FGF13, FGFR1OP2, FGFR3, FGFRL1, FIS1, FKBP10, FKBP11, FKBP4, FKBP5, FKBP9, FLOT2, FLRT3, FLT1, FMNL3, FN1, FOXC1, FOXC2, FOXJ2, FOXK1,
FOXO3B, FOXP1, FRMD3, FRMD8, FSCN1, FSTL3, FUBP1, FUOM, FYRD1, FZD6, G6PC3, GAA, GABARAPL1, GAL3ST4, GALNT15, GALT, GAMT, GATAD1, GATD3, GBA2, GBP2, GCLC, GDF11, GET4, GFPT2,
GIT1, GLB1L2, GLI2, GLI3, GLIS2, GMNN, GMPR, GNAS, GNE, GNG4, GNG7, GNL3, GORAB, GOSR1, GPANK1, GPAT3, GPC6, GPR15, GPR153, GPR176, GPRC5A, GPSM1, GPT2, GPX4, GRB10,
GRHPR, GRIK5, GRM8, GSAP, GTF2H2C_2, GTF2I, GTPBP1, GTPBP6, GUSB, H1-0, H6PD, HACD3, HCN2, HDAC5, HDAC6, HDAC7, HDGF, HEG1, HEXD, HIBADH, HINFP, HIP1, HLA-B, HLA-DMA, HLA-DMB,
HLA-DPA1, HLA-DQB2, HLA-DRA, HLA-DRB3, HMBS, HMGA1, HMGB2, HMGN1, HNRNPH3, HOMER2, HOXB2, HOXB4, HOXB6, HOXB9, HOXC11, HRNR, HSCB, HSD17B8, HTR7, HYOU1, ICA1, ICAM5, ICOSLG, ID1, ID3,
IER3, IFFO1, IFFO2, IFI30, IFRD1, IFRD2, IFT140, IFT172, IFT74, IGF2BP2, IGF2BP3, IGFBP6, IGSF9B, IMPA2, ING4, INPP5J, INTS13, INTS8, IP6K2, IPO5, IPO8, IQCJ-SCHIP1, IRAK1, ITFG2, ITGA3,
ITPA, ITPR2, ITPRIPL1, ITPRIPL2, IVD, JADE2, JAG1, JHY, JMJD8, JPH1, JRKL, JUN, JUP, KANSL3, KAT14, KATNIP, KAZALD1, KCNE4, KCNG1, KCNMA1, KCNN3, KCNN4, KCTD14, KCTD9, KDM5A,
KHDRBS3, KIAA0513, KIAA1217, KIAA1671, KIAA1755, KICS2, KLF5, KLHDC3, KLHL5, KMT2A, KRABD3, KREMEN1, KRT18, KRT7, KRT8, KRT80, KSR1, KYAT1, KYNU, L3HYPDH, LAMA2, LAMB1, LANCL2, LAPTM5, LARP6,
LBHD1, LEMD2, LETMD1, LGALS12, LGR4, LIF, LIMCH1, LINGO2, LMBR1, LMCD1, LMLN, LOC102724560, LOXL2, LOXL3, LOXL4, LPAR3, LRATD2, LRIG3, LRP5, LRP6, LRP8, LRRC15, LRRC23, LRRC24, LRRC56,
LRRC61, LRRC75B, LRRK1, LTB4R, LTBP3, LTBP4, LTBR, LUC7L2, LURAP1L, LYRM4, LZTS1, LZTS3, MACROD1, MAFK, MAGEC2, MAGOHB, MAML2, MANEAL, MAP1B, MAP3K14, MAP9, MAPK12, MBD6, MCAM, MCCC1,
MCCC2, MCF2L, MCM3AP, MCM4, MCM7, MDH2, MDK, MED17, MED20, MED21, MEF2C, MEIS3, MELTF, MEN1, MEPCE, METAP1D, METTL1, METTL25B, METTL27, METTL2B, MEX3A, MFAP3, MGAM2, MGAT4B, MICAL2,
MICALL1, MICU3, MID1IP1, MKKS, MLF2, MLLT11, MLLT3, MOK, MORN1, MOV10, MPZ, MRE11, MRM1, MRPL24, MRPL37, MRPL51, MRPS18B, MRPS27, MRPS35, MRPS6, MSN, MSTO1, MT1A, MT1E, MTA1,
MTERF3, MTG1, MTHFD2, MTSS2, MUC5B, MX2, MXD4, MXRA8, MYC, MYCBP2, MYEOV, MYL6B, MYLK4, MYORG, MYRF, MZT1, NAAA, NACA, NALF1, NAT10, NAV1, NBPF10, NBPF15, NBPF4, NBPF6,
NCAPD2, NCBP2, NCOA3, NDRG3, NDUFA9, NDUFAF6, NDUFV3, NECAB3, NECAP1, NEDD9, NEIL3, NEK9, NELFCD, NES, NFATC4, NFE2L3, NFIX, NFRKB, NFX1, NFYA, NHERF2, NID1, NIPAL2, NIPSNAP1, NKAPD1,
NKRF, NLGN2, NLRP4, NLRX1, NME3, NMNAT1, NOL4L, NOL8, NOM1, NOP2, NOTCH2NLB, NPAS1, NPAS2, NPDC1, NPEPL1, NPRL3, NPTXR, NQO2, NR1D1, NR1D2, NREP, NRP1, NRSN2, NSMCE1, NSMF,
NSRP1, NT5C, NT5C3A, NT5E, NT5M, NUB1, NUP160, NUP205, OBSL1, OCIAD2, OGT, OPN3, OPN4, OPRD1, ORAI2, OSBP2, OSBPL3, OSBPL5, OSBPL6, OSER1, P2RX5, P2RX6, P3H3, P3H4, PACSIN3,
PAFAH1B2, PANX2, PAPSS1, PAQR5, PAQR6, PAQR8, PARP12, PATZ1, PCDH1, PCDH18, PCDH9, PCED1A, PCK2, PCMTD1, PCMTD2, PCNT, PCNX2, PCOLCE, PCOLCE2, PCSK6, PDCD11, PDCD4, PDE1C, PDGFB, PDGFRB,
PDLIM3, PDLIM7, PDRG1, PDXK, PELI3, PEX5, PEX6, PFDN6, PHB2, PHC3, PHETA2, PHF10, PHF20, PHF3, PHKA2, PHLDB1, PHYKPL, PIBF1, PIGO, PIGQ, PIP5K1A, PIP5K1C, PITPNM1, PITPNM2, PKD1,
PKDCC, PKNOX2, PKP3, PLAG1, PLAT, PLCE1, PLD3, PLEC, PLEKHG5, PLEKHN1, PLPP1, PLPP4, PLTP, PLXNA3, PLXNB1, PLXNB2, PMAIP1, PMEPA1, PMS2, PNPLA3, PODXL, POFUT1, POFUT2, POGLUT3, POLR1D,
POLR1E, POLR2J3, POLR2K, POM121, PORCN, POU6F1, PPFIBP1, PPIF, PPM1E, PPM1F, PPM1M, PPOX, PPP2R2A, PRCD, PRDX2, PRELID3A, PREX1, PRKAB2, PRKACB, PRKAG1, PRKCA, PRKDC, PRKG1, PRKRIP1, PRKX,
PRMT2, PRMT7, PROC, PRPF38B, PRPF40B, PRR3, PRR5L, PRSS12, PRSS23, PRSS33, PSMB8, PSMB9, PSME4, PSMG3, PSMG4, PSPH, PTCD2, PTDSS1, PTGES, PTGFR, PTK2, PTK2B, PTK7, PTMS, PTP4A3,
PTPRE, PTPRF, PTPRJ, PTPRZ1, PTRH2, PUS7, PWP2, PYCR1, PYCR3, PYGB, QSER1, QTGAL, R3HDM2, RAB11FIP4, RAB30, RAB31, RAB7B, RAB9B, RAC2, RACK1, RAD50, RANBP17, RANGAP1, RAPH1, RARG,
RASA4, RASA4B, RASIP1, RASL11B, RASSF1, RASSF8, RBCK1, RBM20, RBM7, RBMX, RCAN1, RCN3, REXO2, RFX5, RFX7, RGPD1, RGS14, RGS16, RGS3, RHBDD2, RHBDD3, RHBDF2, RHBDL3, RHOC, RHPN1,
RIDA, RIN1, RIN2, RITA1, RNF13, RNF157, RNF215, RNF26, RNF44, ROBO3, ROS1, RPL12, RPL14, RPL22L1, RPL37, RPS14, RPS19BP1, RPS25, RRBP1, RRP1B, RSKR, RSL24D1, RTL10, RTN2, RUFY1,
RUNX2, RWDD2B, RXRA, RXRB, RXYLT1, S100A1, S100A13, S100A2, S100A3, SAMD11, SARM1, SCARA3, SCARF2, SCRN1, SCRN2, SCUBE1, SDC1, SDC2, SDC4, SEC14L2, SEC14L3, SECISBP2, SEL1L3, SELENOH, SELPLG,
SEMA3B, SEMA3C, SEMA6B, SEMA7A, SEPTIN5, SERPINA2, SERPINA5, SERPINB1, SERPINB6, SERPINE1, SERTAD4, SESN3, SETD6, SEZ6L2, SFRP1, SFXN2, SH2D4A, SH3BGRL, SH3D19, SH3KBP1, SH3PXD2A, SHC4, SHISAL1, SHROOM1, SHROOM4,
SIDT2, SIGMAR1, SIK2, SINHCAF, SIRT5, SIX4, SKIL, SLC12A8, SLC13A3, SLC16A1, SLC16A5, SLC16A9, SLC17A9, SLC19A1, SLC1A1, SLC1A3, SLC20A1, SLC22A4, SLC25A10, SLC25A23, SLC25A37, SLC25A43, SLC25A6, SLC26A2, SLC27A4,
SLC29A1, SLC29A2, SLC33A2, SLC35E2B, SLC35F1, SLC35F2, SLC35G2, SLC35H1, SLC36A4, SLC37A4, SLC38A2, SLC39A14, SLC43A2, SLC44A5, SLC48A1, SLC4A3, SLC5A3, SLC6A6, SLC6A9, SLC9A7, SLFN11, SLPI, SMAD3, SMAD7, SMARCB1,
SMARCC2, SMARCD3, SMC1B, SMC5, SMG1, SMG5, SMIM14, SMN2, SMOC1, SMOX, SMURF1, SNAI1, SNRNP48, SNRPB2, SNX5, SOAT1, SORBS3, SOX2, SOX5, SPA17, SPATA13, SPATA17, SPECC1L, SPEG, SPHK2,
SPIRE2, SPOCK1, SPTBN2, SRC, SRCIN1, SRD5A1, SREBF1, SRFBP1, SRGAP2, SRPK1, SRPK2, SRPRA, SRRM3, SRXN1, SSBP1, ST20-MTHFS, ST3GAL3, ST3GAL4, ST6GAL1, ST6GALNAC6, ST7L, STC2, STEAP3, STING1, STK17A,
STK32B, STK38L, STMP1, STOML2, STON1, STPG1, STT3A, STX1A, SULF2, SUMF2, SV2A, SYBU, SYNE3, SYNGAP1, SYNGR1, SYNJ2, SYNM, SYNPO, SYPL2, TAF1D, TAPBP, TAPBPL, TARBP2, TASP1, TATDN1,
TBC1D4, TBC1D5, TBC1D8, TBL2, TBX18, TBX3, TBXA2R, TBXAS1, TCEA3, TCF7L2, TCOF1, TCTN1, TEAD4, TENM3, TERT, TFAP4, TFPI, TFR2, TGFA, TGFB1, TGIF2, TGM2, THADA, THEM4, THOC2,
THOC6, TIAM1, TIMCC, TINAGL1, TIPARP, TJP2, TKFC, TKT, TLCD1, TLCD2, TLE3, TLN2, TM9SF4, TMC7, TMEM132A, TMEM14B, TMEM14C, TMEM154, TMEM171, TMEM178B, TMEM183A, TMEM230, TMEM242, TMEM243, TMEM39B,
TMEM42, TMEM43, TMEM59L, TMEM63A, TMEM8B, TMPRSS5, TMTC2, TNFAIP2, TNFRSF1A, TNFRSF1B, TNK2, TNNC1, TNNT1, TNPO3, TNXB, TOMM34, TOP1MT, TOP6BL, TP53, TPBG, TPST2, TRABD, TRAF1, TRAF4, TRAM2,
TRAP1, TRERF1, TRIB1, TRIB3, TRIM16, TRIM24, TRIM56, TRIOBP, TRIP6, TRMT2A, TRPM8, TRPS1, TRPV2, TRPV4, TRUB2, TSC22D1, TSEN2, TSKU, TSLIG3B, TSPAN5, TSTD2, TTC12, TTC17, TTC19, TTC3,
TTLL12, TUBB2B, TUFT1, TULP3, TWNK, TXLNG, TXNDC5, TXNRD2, U2AF1, UACA, UAP1, UBA7, UBAP1, UBAP2, UBE2H, UBR5, UBTF, UCP2, UIMC1, ULK1, ULK2, UNC119B, UNC5C, UPK3BL1, UQCC1,
URM1, USP42, USP5, VAMP5, VAX1, VCAN, VEGFC, VGLL4, VIRMA, VMP1, VPS51, VSIG10, WBP11, WDR4, WDR45, WDR77, WEE1, WIPF1, WIPI2, WNK1, WNT10B, WNT7B, WWC3, WWP2, WWTR1,
XPO5, XPO6, XPOT, XRCC2, XTBD1, YARS1, YBEY, YBX3, ZBTB44, ZBTB5, ZCCHC24, ZDHHC14, ZDHHC4, ZFAND2A, ZFC3H1, ZFP36L1, ZFYVE27, ZFYVE28, ZKSCAN1, ZKSCAN8, ZMIZ2, ZNF202, ZNF212, ZNF282, ZNF3,
ZNF33A, ZNF343, ZNF365, ZNF384, ZNF385A, ZNF391, ZNF398, ZNF469, ZNF496, ZNF512B, ZNF517, ZNF521, ZNF589, ZNF618, ZNF740, ZNF76, ZNF783, ZNFX1, ZNG1E, ZP3, ZW10

Down-regulated or lower (1664):
ARFGAP1, TFF3, USP9Y, COPG1, MCUB, AHNAK2, RGMB, ZNF430, SMCR8, PROS1, ZNF302, GMIP, MORC4, RAB22A, SLC38A10, ANGPTL2, KIF1C, FCRLA, APOE, PDIA3, MAP1LC3B, SAP30BP, RORA, TPRG1L, RGS12,
DCPH1, LHFPL6, COX20, ANKRD54, INCENP, GPR137B, KIT, BFAR, HEXB, LRRFIP1, GYPC, SIRT7, CD68, TGFBR3, RTL8A, TAC4, BATF, PPM1H, PTPMT1, UBXN11, DOLK, RAB6A, RASD2, AMMECR1L, CAPN1,
ARPP21, SPCS2, CEP135, PARD6G, SEMA6D, TMEM219, ZNF503, ANKFY1, TRIM62, PTGS2, DAAM2, HNRNPF, ARPC1B, UHRF1, FNIP2, FMNL2, TNKS2, PPP2R5A, KIF5B, RCBTB1, C5orf22, KIF2C, PRPF31, COA4, DYNC1I1,
EXTL2, EEIG2, ECM1, WFS1, STK17B, NRIP3, VEZT, FMN1, SNX4, TOLLIP, SPECC1, CYB5B, IRX2, SKA1, LRP12, PDCD6IP, STK10, CANT1, PGBD5, GREB1, ADCY8, CCNG2, SFTPA2, TCEAL8, HECTD3,
PLEKHO1, SYNC, ACSL3, TMEM45A, NUMA1, ATP6V1A, KIF22, LDHA, SLC25A30, ZNF516, PSMB7, RNF169, PPP6R3, SLC37A2, ZNF106, PRRG4, SPART, KIF4A, FAM162A, TIMM50, TRIM36, DNAJB1, RPS6KA2, RAB5C, ZC3H18,
TEX10, PTPRS, ATP7A, PGAM4, LRIG1, ROCK1, MAP3K6, SNPH, NCLN, ANAPC5, ABCB5, TMEM185B, CHIC1, CTAG2, FNDC3A, NFIA, FMNL3, KCTD10, DIPK1A, EIF5A2, TNFRSF19, EDC4, SIVA1, DNAJC16, PLEKHO2,
CENPE, DNER, MDH1, MED27, TRIR, AP1S2, YIPF1, NEFL, SLC43A3, XPNPEP1, ZCCHC14, LAMA1, FEN1, ACSF2, MYL12B, FLCN, B3GAT1, GDPD5, PI15, PCDHGC3, CNTN1, USB1, PTPN21, QPCT, P4HA1,
AKAP8L, CYP27A1, ZEB2, PRKD3, USP53, VCF1, EGLN2, PAF1, PDPR, CPNE8, TRAK2, ARFGEF2, TAB3, COL19A1, OAS3, CPQ, AK4, RNF144A, ADAM10, UBE2N, SYTL4, RPL9, EIF2B1, CDPF1, PRKRA,
DCLK1, RNLS, TMEM64, SMTN, SNRK, NUDT19, CALU, H2AZ1, CDC25A, TCIRG1, SEC11C, SACK1D, EFCAB14, MAPK4, ANKRD44, MEST, TPM3, CHFR, PLEKHF2, LNX2, DCK, FIP1L1, USP54, RELT, GOLGA2,
SGO2, THBS2, IFI6, TACC1, AP1G1, BNIP3, CIC, FHIP2A, RAB20, OSTF1, LAMP1, VOPP1, PDE10A, ATP6V0A1, TAOK2, MVP, SLC25A25, ZNF331, PHACTR1, SLAMF9, PTGES2, RENBP, DDI2, GOLGA1, CFAP20DC,
GDF15, DTNA, EXOSC6, OPTN, SMPD4, PHF23, RNASET2, ITGB1BP1, FAM241B, PDK4, SAE1, BIRC5, NEK3, CEP131, FHIP1B, SPC24, DEPDC7, TMEM94, SVIP, USF2, TTC14, MORC1, PABIR2, MSMO1, MYO9B,
RMI2, SOAT1, ADCY2, SGPP1, MRPS7, NOAZFP, ATP6V1C1, PNLIPRP3, KPNA2, MINDY2, H3-3B, IDH1, CTSZ, PER3, CXCL1, EGLN1, CCL28, MFSD12, C2CD3, NAV3, KCTD12, EN1, CABLES2, DAB2, PHLDA1,
SYNGR2, KDM5B, ZNF134, HLA-A, CTSD, TP53I11, LTO1, RAP2A, ATP5PD, UBE3B, NCALD, PLEKHA5, MXI1, AKIRIN1, VMA22, ACTR2, CLCN7, CHKA, ZNF266, GCNT2, CPT1A, RFLNB, CTSL, NCAPH2, COG1,
FOS, MLEC, ANXA6, PGRMC2, ATF5, STOX2, CEP70, WASHC2A, PPP1R3D, ICAM1, USP48, NLRP2B, PPFIBP2, TACO1, VKORC1, ABRACL, BCAS3, SKAP2, LPIN3, TRAF3IP2, RASAL2, CTNS, LONRF3, TRIM33, TAOK3,
ZNF28, SAMD4A, SH3TC1, SYNRG, RPS3, CHMP1A, DHDDS, ZZEF1, CDC42BPB, COL5A3, INVS, FRRS1, SLC66A3, KIAA0930, EIF4G3, PDZRN3, DDX5, MGAT5B, ATP6V1G1, LAMA5, STAT3, TSHZ3, PRKAR1A, IRF5, ITSN2,
STRADA, SFT2D2, THBD, BCL2A1, CDK8, CACNA1E, SERINC1, TOX4, PROSER1, RPS6KA4, SLC1A4, RTN4R, ELOA, ARL8B, SYCP2, ARHGAP45, TACC3, DPH1, ATP6V0D2, ANAPC15, OSMR, PITPNC1, PRAME, RIC8A, SMPDL3A,
MYD88, RCC2, RAB6B, TGFBR2, ERO1A, IRX3, MOGAT1, BNIP2, GATA4, PIP4P2, CEP89, GXYLT1, FXYD5, ZNF703, ZNF107, BICC1, TOP2A, IL1RAP, MCRIP1, LPXN, FOSL2, TOR4A, GALE, SUPT6H, KDM5D,
HIRIP3, FYB1, LGALS3, CHST6, PDE12, OXLD1, CDC37, DAB2IP, FAXC, AMZ2, MEX3C, COBLL1, TCEAL9, SHC1, DNMT1, PHRF1, FYCO1, ZNF426, XRRA1, ZNF549, FSTL1, INTS2, LENG1, RNASEH1, TTC21B,
ATP1A4, SNX2, SLC19A2, CRACD, CD99L2, GIPC1, NHERF1, TFAP2A, BHLHE40, HOOK2, SPRING1, AP2A1, UVRAG, CPEB1, CAPN10, GCDH, SYNJ2BP, VEPH1, TENT5A, GPD2, TMEM51, PPP1R12A, HOXB13, SMIM12, FAM221A,
PCBD1, SCYL2, IFT70A, TES, REPS1, BEST1, GFPT1, STARD3, PRPF8, CYBA, RUNX3, IGFBP3, RNF6, HSPB8, ATP6AP2, ZFYVE26, ATP6V0C, FN3KRP, LAMA4, REV3L, ATP6V0D1, ADGRG6, TEKTIP1, NCKAP1, PRXL2A,
TPBGL, NAB2, PDIA5, SPHK1, STAT5A, CTTN, PDE4B, PGAP6, WDFY3, USP35, RNASE3, GASK1B, ZNF747, FDX2, NTAN1, SLC25A5, RRAGC, TUBB6, ZFP91, TLE4, GNPTAB, PITPNM3, PCCA, ARHGAP12, KCTD2,
SNAP23, CES1, AHSA1, PPP1R3B, DDX60L, CYB561A3, VDR, PLEKHA2, ACBD3, C10orf90, LOC112694756, ARPC3, ZNF440, GLOD4, SNX10, GPR180, B3GLCT, UBL3, LIG4, SEPTIN9, MREG, HIGD1A, PTTG1IP, SLC26A11, WASHC2C,
CNPPD1, ST8SIA1, OGDHL, NAGK, PLEKHM2, MPZL1, SMC6, ABCA5, ACBD5, COX4I1, SRP14, GPR143, CHAMP1, BAMBI, C14orf132, AVPI1, SCD5, CRIP2, AUTS2, JPT1, EFEMP1, CDS2, VAC14, RTN4RL2, RABAC1,
UBE2F, AP1M1, TMED10, PM20D1, CSTB, MBOAT2, PIGK, UNC45A, POLR2B, TMEM259, RNPEPL1, FCMR, SLC16A10, CYSTM1, HIF1A, FCHSD2, ELOF1, PDZD2, NKD1, ANKRD6, TPM1, LRRC45, NABP1, RAP2B, KPNA6,
IRF9, COG4, FOXN2, CCND3, PCGF3, UQCRC2, TRIP10, UGT2B7, FN3K, SNCA, LAMTOR1, SMAD2, ACYP1, LYST, MOB3B, PEPD, ZNF528, CIP2A, GGA3, VAT1, SLC8B1, GRK3, SH3PXD2B, OVCA2, EYA4,
UCN2, INPP4B, U2AF2, CXCL8, ZNF45, GIT2, IRF3, CRY1, ZNF776, RRP36, TMEM98, NAV2, PCLO, GNPDA1, CAVIN4, PSME3, PAG1, EXOC7, ID2, IRS1, VPS53, ARHGAP10, MCOLN3, CRK, CD2BP2,
ATP6AP1, NDN, TSPAN14, NPTX2, BLVRA, TXLNA, ATAD2, SDC3, RAB8A, LUM, HSPA1A, DEXI, PFKFB2, PLEKHA4, TOPBP1, HSPA8, GALNT2, SH2B3, SLC12A2, NUP210, SUPT5H, PEBP1, VWA1, ILKAP, CEP128,
E2F2, NUDT9, LARGE1, GATAD2A, ADD1, GAK, SLC16A6, RNF4, TPRA1, TMX3, NACC2, RBM38, AP5M1, STX17, CCNA2, RRAGD, ZNF641, STRIP2, GYS1, CDK11B, RCBTB2, RNF182, IFI27L2, YIF1B, COG6,
SATB1, ARMCX3, CORO7-PAM16, LMTK1, TMEM138, GPS1, MCOLN1, C1orf216, PLK3, PLK2, PGM1, CBFB, NUP62, GPAT4, MCTP1, RAB33B, USP32, FTL, RHOBTB3, CRMP1, SYNE2, UBAP1L, ERP29, MICAL1, MOB1B,
VPS72, GLUL, EVI2B, LNPK, MFN2, CHMP1B, DCAF5, GFM1, GLTP, TBC1D2, LACC1, MAPKAPK3, FARP1, BAHCC1, EXOC5, MGST3, PPP1R9B, PRDM13, GPRC5B, KDM3A, ANKRD39, SIRT2, DNAJC13, PIP4K2C, HOXD8,
MICB, YWHAB, EMC1, FAM111A, ADAM11, STAM, CTSH, OSBPL8, PPP1R12C, PAFAH1B1, NHLRC3, SACM1L, DCAF15, DIP2B, PLCB1, TIMM22, SC5D, ZNF701, ZNF773, PAX3, ECHDC1, CTNND2, SEPTIN2, DAPK3, TMEM9B,
DUSP4, SLC2A6, TAX1BP3, PTPN11, EXOSC10, CENPF, CYTH1, UBR7, CDKN3, TOM1L1, PLSCR4, NFATC2IP, ALG8, RRM2, SLC67A1, ARHGAP21, RAB18, SGK1, TFRC, TTYH3, RGPD2, PKN1, FBXO32, ISG20, AP5B1,
KLHL29, SKIC8, RABEP2, SDF2L1, SRGAP2C, MARCKS, ZBTB40, SDHB, TDRD7, PDXDC1, GPR161, CDKN2C, DZIP1, NDUFC2, MRPL41, HOXA10, ARMCX1, PCMT1, TCEAL4, SLC25A38, CNEP1R1, SNTB2, COBL, MICOS10-NBL1, LONP2,
JAK1, AEN, PRUNE2, EPG5, SGK3, FADD, PLEKHG3, RBMS1, KHDRBS1, ARPC2, NXN, PCSK9, ZNF804A, UQCRFS1, UNC13D, PPIP5K2, SLC6A11, SIN3B, SLC24A5, HDLBP, RAB38, POLR1A, ADRM1, SLC27A3, RAPGEF1,
MYH10, STXBP1, MYO6, ANKRD9, RNF138, GPNMB, TBC1D16, INTS4, EPAS1, UBA6, ACTR6, ERVK3-1, KATNAL1, TRADD, PNMA6A, KCNH1, PANK3, IDI1, NDC80, MFSD6, EHD4, PPARGC1A, SDHAF1, ARFGEF3, PWP1,
PRXL2B, ITPKB, LRMDA, SEPTIN11, GPX1, NHSL1, ARAP1, PDCD6, PLEKHB2, COMMD3-BMI1, C1D, ENTHD1, SMPD1, PLXNA1, PLSCR1, DPP9, AFF3, UGT8, RNF213, CREG1, ZNF317, POLR2L, FBXO33, RAVER1, SHOC2,
AKT1, SERPINB2, MRC2, CELF2, NADSYN1, EEA1, SOX8, EMC6, ARL2BP, PARD3B, GPX8, TDRD3, KIAA1549L, DGKQ, CD164, DHCR24, PCDHB16, HMCN1, PRPSAP1, DHX36, TRIP12, CSNK1D, COPE, MAP4K3, GAB2,
CALR, DYNLL1, ETV3, STK39, GABRA5, SMARCD2, FBH1, ULK3, ATP6V1E1, RNF121, FLRT2, BECN1, TNFRSF11A, SORT1, SFMBT1, MIIP, CTDP1, APOLD1, MOSPD2, TLNRD1, FRMD6, CTR9, DAPK1, ITM2A, TCEAL6,
SORBS1, APBB2, ATP6V1D, IL16, ITPRID2, MMP8, ARHGEF5, GNG5, ARL13B, RAB27A, GPC1, RASSF7, TEPSIN, SGO1, BBS5, CCDC85C, HGS, GRN, MYO1E, SPIRE1, BTG3, KRT10, MMP2, DKK1, CA8,
TESK2, DICER1, BMP2K, FTSJ3, NHSL3, PRKCZ, EGFL8, SHROOM2, SLC46A3, GAS2L3, HES6, STX3, AURKB, SYDE1, GSN, PTH2R, PLAUR, TMEM214, SLC38A12, PROSER2, UBL5, ARHGAP4, GPR85, CREM, WIPI1,
RPS6KA5, RSPRY1, PLK1, NUP85, MDGA2, APH1B, GK, KIF3C, AAK1, MSANTD3, VLDLR, SLC49A3, PSMD12, ACVR1, EPB41L3, P4HA2, SLC39A6, TAF7, EGFL7, SNX14, TPCN2, GJB1, MTUS1, PLAAT3, JMJD6,
CD47, UBB, PELP1, ST6GALNAC2, RNASEK, ZNF506, SDCBP, PPP6C, GABRB3, CDK2, ADAMTS5, PLEKHA1, RTL8C, SLC35F6, TP53INP2, CHUK, C19orf12, MITF, NEDD4L, CLPB, CD63, SECISBP2L, SHTN1, MYO1B, ARL6IP1,
UAP1L1, DUSP6, EMP1, XKR8, EIF4A1, MTFR2, RASEF, ERP44, ATP5MC3, AP3D1, VPS29, PAPSS2, LYSET, SHANK3, TUBB3, DTYMK, VDAC2, EPM2AIP1, ACER3, SIRPA, WASF3, FNDC1, SLC25A19, CDC42, ARHGEF11,
PPP4R1, TRAPPC12, ACP5, SCPEP1, DMXL2, HMOX1, BRIP1, FYN, TLCD4, STXBP5, ARPC5L, MAP3K21, KNL1, DIPK1B, DUSP9, ENPP5, METTL9, MRAS, CLCN5, TGFBRAP1, SANBR, KCP, SLC20A2, IFI27, HSP90AA1,
FTH1, FRMD4B, ECHDC3, LETM1, DDAH1, NUF2, GPR37, NFKBIZ, ARMCX2, CLNS1A, ARRB1, S100B, NCS1, HSD17B1, IFNGR1, SCAMP2, MEF2D, SRSF9, SLC18B1, SLC6A8, ZFYVE1, TK1, MICOS10, EPB41L5, HMGB3,
RB1, FMN2, LZTS1, FARP2, ARSG, TNFSF12, SLF2, PLBD2, GOLGA3, UBE2O, RUSC1, CFAP251, RBM25, PCDHGA11, TCN1, USO1, MMP12, ZNF320, CDKN2D, PSMC4, EEIG1, POMP, CHURC1-FNTB, DERL2, SGPL1,
PCDHGA12, GPR158, GGA2, UGCG, PLCG2, NUMB, NR4A2, SLC7A4, SMC4, CASKIN2, WDR1, COMMD4, TRIM51, CD82, CALM3, GCH1, BABAM1, SETDB2, PPP4C, ZNF518B, ZSCAN23, GALNT3, MYO10, KLF6, TNFRSF14,
SOCS2, SEPHS2, PLXDC2, BCL2, ZNF532, DDX46, EZR, RNF19A, TMPO, DSG2, GLMP, ADGRG1, SNAI2, LRP10, LLGL2, RAI14, NIN, HCFC2, RMC1, ZNF654, STAT1, STX7, DCAF7, USP36, MRPL38,
CLSPN, AQP6, MAGED1, PIMREG, KHSRP, IQGAP1, CADM4, TPM4, KIF11, NUDT4, CHL1, EMC10, ACOX1, WDR62, PSRC1, EIF3G, PKN3, CEP112, CCN3, EEPD1, WDR81, C19orf53, RFTN1, LRIF1, ABHD17A,
GALNT12, LRPAP1, SOX6, KIFC3, PKIB, B4GALT4, CDKN1C, DIAPH3, ACOT7, TYK2, CLIP1, CLCN3, ITGA7, SHCBP1, CPEB2, CDCA5, TOM1, MRPL20, BAX, WSB2, KCNAB2, ATG4A, RFC3, ABL2, ENG,
NBPF3, ABHD6, PPFIA1, DBI, INHBA, CAP1, MTMR6, MAD2L1BP, PDK2, MED24, C17orf58, NEU3, UTRN, PTPN3, OSTM1, SOCS3, FOXO1, CEP170, BUB1, ATP6V1B2, KAT2B, CCDC171, POLD3, NR4A3, MECOM,
PIP4K2A, HEATR5A, HSBP1L1, CAMK4, THAP12, NAP1L5, SEMA6A, TYMS, EIF4EBP2, NCAPG, FKBP15, AKAP8, EPOR, MBD1, YOD1, HOXA1, TRIM63, IFT81, PLEKHG4, PIGN, GSDMD, RNF144B, SNX30, ARRDC4, DIAPH2,
NUP93, NPLOC4, BLOC1S2, BORCS8, H2AJ, OXA1L, VPS35L, PGK1, PMP2, LATS2, BCL2L12, FUCA2, ORC6, UBE2D3, COQ10B, GNA13, MTFR1L, F8A1, TRIB2, MOAP1, CSGALNACT2, HNRNPUL1, MMP14, VPS18, USP7,
UNK, IRX5, STMN1, CHMP6, HNMT, ABCD1, FERMT2, MON1B, SELENON, TSPYL4, ADAM23, PIK3R3, NOL11, ERG28, NARS1, TCF7L1, NANOS3, GRB2, NUP58, P4HB, FAM168A, MLXIPL, ZNF268, MMP15, FAR1,
RAB7A, ZNF32, CRISPLD1, RDH11, STARD4, DEF8, GSDME, DZIP3, MRPS2, CRELD2, PSMD9, HS1BP3, IQCE, PYGL, ENO2, SALL1, SPRYD7, CARS2, MPG, CD79B, BNC2, TCHP, PFKFB4, DNASE2, DONSON,
PALM2AKAP2, DEPDC1, UPP1, DBNDD2, SERTAD1, ACTR10, CTSK, EPS15, RERE, NNMT, WSCD1, PDE3B, TPPP, FGFR1, TFPT, PLEKHM1, ZFYVE16, GPM6B, ASPM, ATP2A2, CALM1, C4orf46, LRRC47, AKR1B10, BRI3BP,
METTL23, NPC2, CLEC16A, CHPT1, TANC1, SESTD1, CTNNB1, SLC25A24, RAB43, SLC6A17, SUMO2, DYNC1LI2, HEXIM1, TWSG1, AHCYL1, GDAP1, SRD5A3, COPS8, BACE2, TMA7, STOM, RHOJ, TNS1, PLEKHG2, TRIM3,
NDUFA10, FAM53B, MKI67, EID2, LONRF2, ADAMTS1, SSBP4, LRRK2, RIPOR1, ENPP4, AKAP11, KAZN, RAB32, ITPRIP, HELZ, MLPH, TTYH2, ARHGEF17, AIFM2, IGF2R, TBX2, SNN, C4orf33, TMC6, PLXNC1,
CLTB, TMEM229B, TMEM33, TMEM168, AGFG1, TMEM59, AARS1, DOK4, SLC25A3, KIDINS220, ARHGEF7, ATXN2, GM2A, SERINC5, ZNF772, SASH1, ADRA2C, CBX4, PPP1R15A, PKMYT1, WBP2, C1orf198, SERPINB8, MMP24OS, HSPH1,
AXIN2, LITAF, DUSP3, RBM3, TMED5, CDK17, FAM111B, SLITRK5, MYO5A, IGSF8, NPC1, MED15, HSPA2, STARD10, FZD7, MFSD1, ZNF845, HAPLN3, MINK1, GOLGA4, SRSF2, BRSK1, EMSY, DIP2C, GSTO2,
HAUS8, PIK3CB, TM4SF1, KCNN2, CFDP1, PPP1R37, APBB1, RAB1A, DLG5, EMB, CAPZB, LACTB, NCOA1, TUBB2A, LIMA1, ANO10, ZNF530, ZWINT, HSP90B1, FAAP100, DOCK10, PSMC5, ARHGEF35, ARHGDIA, DYRK3,
CAPN3, KANK2, OLFM1, PTPRM, AP1S3, TIMP2, DOCK7, MUL1, E2F8, CDK11A, NR3C2, ZNF35, NAPG, AK3, NIBAN1, GLE1, MYO1D, SPTAN1, ATL3, SLC66A1, TEAD1, BCL7A, ABHD2, CGGBP1, KLHL36,
STXBP2, TEX2, ALKBH6, NCEH1, ZC3H13, EIF4A3, MC1R, MFSD11, ARLN, MAP2K6, MOCOS, MGLL, ZNF432, RBM42, SRP68, ATP6V0E1, RETSAT, RER1, ASAH1, IFT54, CIB2, CORO1C, NUDC, TOGARAM1, CEP15,
NDUFAF8, DDX24, GINS2, FIG4, EHD3, WDFY1, CEP55, SSU72, DNAJA4, CARHSP1, MEGF6, ZSWIM8, ZGPAT, LYPD1, SAR1A, SUSD6, ACD, TAF13, GJD3, SPNS1, SEMA4C, SMIM10, DNM2, FBXL12, MAP3K3,
ZNF24, MERTK, RBPMS, SCN1B, CXXC1, SOCS4, ELOVL7, FBXL6, MYDGF, PFN1, CMC2, ANXA5, KIF16B, KITLG, RETREG1, SH3BP5, GSTO1, FHOD1, RREB1, SHFL, ZNF749, BAIAP2, PSEN2, RSF1, PRADC1,
MCC, INPPL1, MAP3K11, MYL12A, HEY2, ARHGEF18, RABEP1, ARHGAP19, SLC31A1, MVD, RCHY1, HSD3B7, EFR3B, DEGS1, TBC1D7, SOD2, HAPSTR1, BNIP3L, TSEN54, NARS2, RNPEP, TM9SF2, DNAJC10, RASSF3, TYR,
CCR1, NRBF2, CYFIP2, SUDS3, PRDM2, REXO1, ATP8B2, FANCI, CAPZA1, AURKA, NAPSA, ID4, RASA3, ZNF175

Study: GSE213588
